CPC009 MCF7 6H-BRD-K03829970-10.0
Homo sapiens, Enrichr library LINCS L1000 Chem Pert

Set type: genes differentially expressed after treatment with a drug or compound
Resource: https://clue.io/

Up-regulated or higher (68):
- RAB27A (RAB27A, member RAS oncogene family)
- ITGA2 (integrin subunit alpha 2)
- CDK10 (cyclin dependent kinase 10)
- ALDH6A1 (aldehyde dehydrogenase 6 family member A1)
- LBP (lipopolysaccharide binding protein)
- ANO2 (anoctamin 2)
- GNL3L (G protein nucleolar 3 like)
- GPRASP3 (G protein-coupled receptor associated sorting protein family member 3)
- IFT122 (intraflagellar transport 122)
- WASHC4 (WASH complex subunit 4)
- COL4A3 (collagen type IV alpha 3 chain)
- NR3C1 (nuclear receptor subfamily 3 group C member 1)
- CPNE6 (copine 6)
- ENTPD4 (ectonucleoside triphosphate diphosphohydrolase 4)
- IGF2R (insulin like growth factor 2 receptor)
- ZNF821 (zinc finger protein 821)
- IDS (iduronate 2-sulfatase)
- NR3C2 (nuclear receptor subfamily 3 group C member 2)
- CSPP1 (centrosome and spindle pole associated protein 1)
- ECEL1 (endothelin converting enzyme like 1)
- CD55 (CD55 molecule (Cromer blood group))
- ASCC1 (activating signal cointegrator 1 complex subunit 1)
- TBC1D1 (TBC1 domain family member 1)
- COLGALT2 (collagen beta(1-O)galactosyltransferase 2)
- BRCA2 (BRCA2 DNA repair associated)
- EPHX2 (epoxide hydrolase 2)
- PROM1 (prominin 1)
- APOD (apolipoprotein D)
- NEU2 (neuraminidase 2)
- PRPF18 (pre-mRNA processing factor 18)
- ASH1L (ASH1 like histone lysine methyltransferase)
- ARHGAP26 (Rho GTPase activating protein 26)
- C11orf71 (chromosome 11 open reading frame 71)
- EIF3M (eukaryotic translation initiation factor 3 subunit M)
- IER3 (immediate early response 3)
- CPSF7 (cleavage and polyadenylation specific factor 7)
- TAFAZZIN (tafazzin, phospholipid-lysophospholipid transacylase)
- CTC1 (CST telomere replication complex component 1)
- ID3 (inhibitor of DNA binding 3)
- CEBPZ (CCAAT enhancer binding protein zeta)
- ARL4C (ARF like GTPase 4C)
- ARHGAP33 (Rho GTPase activating protein 33)
- DNAH3 (dynein axonemal heavy chain 3)
- GFUS (GDP-L-fucose synthase)
- AP3D1 (adaptor related protein complex 3 subunit delta 1)
- ASGR2 (asialoglycoprotein receptor 2)
- ZNF83 (zinc finger protein 83)
- APOC4 (apolipoprotein C4)
- DUSP7 (dual specificity phosphatase 7)
- JUN (Jun proto-oncogene, AP-1 transcription factor subunit)
- BOLA1 (bolA family member 1)
- PPARG (peroxisome proliferator activated receptor gamma)
- CAST (calpastatin)
- NOP14-AS1 (NOP14 antisense RNA 1)
- HEXB (hexosaminidase subunit beta)
- KRT5 (keratin 5)
- IGFALS (insulin like growth factor binding protein acid labile subunit)
- LUM (lumican)
- ASPH (aspartate beta-hydroxylase)
- ANO1 (anoctamin 1)
- NR2E3 (nuclear receptor subfamily 2 group E member 3)
- GYPA (glycophorin A (MNS blood group))
- DOCK6 (dedicator of cytokinesis 6)
- CNPPD1 (cyclin Pas1/PHO80 domain containing 1)
- EFHD1 (EF-hand domain family member D1)
- DHX38 (DEAH-box helicase 38)
- ACSBG1 (acyl-CoA synthetase bubblegum family member 1)
- HNRNPA3 (heterogeneous nuclear ribonucleoprotein A3)

Down-regulated or lower (90):
- ACAA1 (acetyl-CoA acyltransferase 1)
- ACHE (acetylcholinesterase (Yt blood group))
- ALDOC (aldolase, fructose-bisphosphate C)
- ANKRD12 (ankyrin repeat domain 12)
- ARID5B (AT-rich interaction domain 5B)
- ARIH2 (ariadne RBR E3 ubiquitin protein ligase 2)
- ATP2A3 (ATPase sarcoplasmic/endoplasmic reticulum Ca2+ transporting 3)
- C3 (complement C3)
- CALM1 (calmodulin 1)
- CASP10 (caspase 10)
- CBR3 (carbonyl reductase 3)
- CCDC33 (coiled-coil domain containing 33)
- CCDC40 (coiled-coil domain 40 molecular ruler complex subunit)
- CD3G (CD3 gamma subunit of T-cell receptor complex)
- CD4 (CD4 molecule)
- CD81 (CD81 molecule)
- CHD7 (chromodomain helicase DNA binding protein 7)
- CLN3 (CLN3 lysosomal/endosomal transmembrane protein, battenin)
- CNDP2 (carnosine dipeptidase 2)
- CNIH1 (cornichon family member 1)
- CREBBP (CREB binding lysine acetyltransferase)
- CRIM1 (cysteine rich transmembrane BMP regulator 1)
- CSTF2T (cleavage stimulation factor subunit 2 tau variant)
- CTSD (cathepsin D)
- CYP4A11 (cytochrome P450 family 4 subfamily A member 11)
- CYSLTR2 (cysteinyl leukotriene receptor 2)
- DAXX (death domain associated protein)
- DHTKD1 (dehydrogenase E1 and transketolase domain containing 1)
- DICER1 (dicer 1, ribonuclease III)
- DUS4L (dihydrouridine synthase 4 like)
- EDNRB (endothelin receptor type B)
- EGFR (epidermal growth factor receptor)
- EHD2 (EH domain containing 2)
- EP300 (EP300 lysine acetyltransferase)
- EPHA3 (EPH receptor A3)
- ERAP1 (endoplasmic reticulum aminopeptidase 1)
- ERGIC3 (ERGIC and golgi 3)
- EXTL3 (exostosin like glycosyltransferase 3)
- FCER1G (Fc epsilon receptor Ig)
- FLNC (filamin C)
- FRZB (frizzled related protein)
- GAL (galanin and GMAP prepropeptide)
- GFPT1 (glutamine--fructose-6-phosphate transaminase 1)
- GNPDA1 (glucosamine-6-phosphate deaminase 1)
- GPD2 (glycerol-3-phosphate dehydrogenase 2)
- GPR161 (G protein-coupled receptor 161)
- HINT1 (histidine triad nucleotide binding protein 1)
- HIPK3 (homeodomain interacting protein kinase 3)
- HOXD10 (homeobox D10)
- IDH2 (isocitrate dehydrogenase (NADP(+)) 2)
- IPO13 (importin 13)
- JADE2 (jade family PHD finger 2)
- KIF14 (kinesin family member 14)
- KXD1 (KxDL motif containing 1)
- MNAT1 (MNAT1 component of CDK activating kinase)
- MTCL1 (microtubule crosslinking factor 1)
- MYL9 (myosin light chain 9)
- NRAS (NRAS proto-oncogene, GTPase)
- NUSAP1 (nucleolar and spindle associated protein 1)
- OXA1L (OXA1L mitochondrial inner membrane insertase)
- PCMT1 (protein-L-isoaspartate (D-aspartate) O-methyltransferase)
- PRR15L (proline rich 15 like)
- PSMC6 (proteasome 26S subunit, ATPase 6)
- PSORS1C2 (psoriasis susceptibility 1 candidate 2)
- RECK (reversion inducing cysteine rich protein with kazal motifs)
- RFC2 (replication factor C subunit 2)
- SESN1 (sestrin 1)
- SLC19A4P (solute carrier family 19 member 4, pseudogene)
- SMNDC1 (survival motor neuron domain containing 1)
- SPAG7 (sperm associated antigen 7)
- STUB1 (STIP1 homology and U-box containing protein 1)
- TCERG1 (transcription elongation regulator 1)
- TMCO1 (transmembrane and coiled-coil domains 1)
- TMEM97 (transmembrane protein 97)
- TNFRSF4 (TNF receptor superfamily member 4)
- TP53BP1 (tumor protein p53 binding protein 1)
- USP14 (ubiquitin specific peptidase 14)
- ZNF783 (zinc finger protein 783)
- ZNF787 (zinc finger protein 787)
- ZNF79 (zinc finger protein 79)
- ZNHIT2 (zinc finger HIT-type containing 2)
- ZNHIT3 (zinc finger HIT-type containing 3)
- ZNHIT6 (zinc finger HIT-type containing 6)
- ZP2 (zona pellucida glycoprotein 2)
- ZPBP (zona pellucida binding protein)
- ZRSR2 (zinc finger CCCH-type, RNA binding motif and serine/arginine rich 2)
- ZSCAN12 (zinc finger and SCAN domain containing 12)
- ZSCAN16 (zinc finger and SCAN domain containing 16)
- ZYX (zyxin)
- ZZEF1 (zinc finger ZZ-type and EF-hand domain containing 1)
